Gene set: SLC7A4
Species: Homo sapiens
Database: Harmonizome dataset LINCS L1000 CMAP CRISPR Knockout Consensus Signatures
Description: solute carrier family 7 member 4 (NCBI Entrez Gene Database, 6545)
Link: https://ncbi.nlm.nih.gov/gene/6545
Set type: gene perturbation
Association: gene-gene associations by differential expression of gene A following perturbation of gene B
Measurement: gene expression by L1000 assay

Increased expression (250):
S100A8, S100A9, RPS4Y1, IFI44L, IFIT1, ANXA3, MARCKSL1, HAL, H2AC6, MX1, TSPAN8, CSTA, MYB, TFRC, HPGD, GALNT3, CLTB, ZNF589, RNASET2, IFI44, RAB11FIP1, GNAS, ALDH2, KLF4, OAS2,
SFTPA2, ELANE, TCF4, KRT6A, ADA, FXYD3, NPTX2, CRK, AKR1B10, MNDA, TLR4, BLNK, SPRR1B, CENPU, H2BC12, FEZ1, S100A12, IFI27, CHST15, CFD, S100A7, KRT10, MTF2, TRIM22, RNASE2,
IRF8, HMGA1, CXCL13, LGALS4, BAZ2B, CTSH, PRSS3, CD58, CLCA2, ARG1, NCK1, CCNB1, SPINK2, KRT2, FGG, IL1RN, PPL, MARCO, GARS1, EHHADH, DPYSL2, PELI1, ZFP36L2, SRPK2, SLC16A5,
BAX, TPM4, GSTM3, MOXD1, PAPSS2, SFTPB, SUPV3L1, GULP1, IL13RA2, TIMM9, IRF7, FRAT2, CEACAM6, GAL, LAMP3, NME4, MSANTD2, CALML3, SAP30, HOPX, PTPRZ1, BCL7A, UBR7, JPT1, H2AX,
AP3S1, E2F2, DDX60, DMXL2, ARF4, CSRP3, GPR87, KLK5, CELF2, UBE2E1, ZNF711, TM4SF1, OLA1, F2RL1, FOXF2, HSPA4L, IRAK3, KDM5D, SPIB, ZNF467, LRP4, CDK2AP1, PLBD1, SCEL, CBX4,
EPB41L4B, DSC2, CTSE, SERPINB1, BASP1, SOX11, KBTBD11, PPIC, OAS1, GPM6A, LGALS13, P2RY13, PPP4R1, RBM47, GUSBP3, C4BPA, NEBL, CKS2, ZNF117, ERG, SERPINB5, ADI1, EIF1AY, WASHC4, SNHG14,
SFTPC, RUBCNL, PCLAF, ALOX5AP, DKK3, FRS2, SLC38A1, IKZF1, CTNND1, RAP1GAP2, TRIP6, DDX42, SLC7A7, IGSF3, PDGFRA, PRP4K, CYRIA, MREG, MYD88, ZBTB18, SYT1, PCDH9, WASF1, SEPHS1, VNN2,
ZNF512B, SLC6A14, SFTPD, CBFA2T3, CCN5, ITGAM, HSD17B2, ZFPM2, SELENOP, REV3L, CBX1, LXN, RPS6KA2, CTSK, USP18, CDC42EP4, EML1, SUMO3, CAMP, TYRP1, ITGB1BP1, APOD, GPM6B, IFIT3, TARBP1,
CCNA2, GAPDH, CLIC5, TLCD3A, COMT, TCP1, TYMS, SLC25A5, EGR3, GJA1, FLRT3, PGLS, GALC, SLC15A2, TAF1D, BCL11A, XAF1, CHST2, BID, GNB2, PLCH1, TFAP2C, SLC16A4, BARD1, TLR7,
PKN2, PFKM, DSG1, CHPT1, ABHD3, PRTN3, EFHC1, PDLIM2, PSMD10, CYB5R2, CSNK2B, BMP7, SLC25A3, COX5A, EPB41L3, PTBP2, IFIT2, RGL2, TCL1A, MSRB2, WDR37, MCUB, SCPEP1, ZNF706, IRF9

Decreased expression (248):
A2M, FABP4, UBQLN2, PHLDA1, CGRRF1, VEGFA, SERPINE2, CD74, RRBP1, CCL5, DDIT3, PLAAT4, ENO2, HLA-DQA1, MCOLN1, SLC4A4, WFDC2, VWF, SLC39A6, NIBAN1, RHOB, SLC2A3, PDGFC, HLA-DPA1, TOR1A,
TFF3, KRT18, MAGED2, GOLT1B, CPB1, NDRG2, THBS1, STC1, MFAP2, CHP1, TUBB2A, CSNK1E, LAPTM4B, TFPI2, ARID4A, PLAT, ACP5, ID1, ST3GAL1, ZNF395, UGT2B28, SRC, POLR2D, PITPNC1, PRSS21,
FBN2, ANGPTL4, SERPINA1, DUSP5, HSPA13, IGFBP5, TENT5C, BHLHE41, HAPLN1, SULF1, PRF1, TIMP3, COL6A2, CTNNAL1, GZMA, VAV3, ACTN1, RPA3, IKBKE, DHRS2, AGL, HMG20B, HLA-DRB1, NNMT, CD96,
STOM, CYB5R3, SDC2, RGS1, SFRP1, CNN1, IARS2, PRKACB, SLC25A13, CREM, SPART, INHBA, PLA2G2A, PARP2, SPRED2, MAST2, SYNM, MAFF, PIP, CST4, MAGEA3, HOXB2, HEY1, AQP1, MRPS30,
SERPINA3, ERBB2, WT1, HMGCS2, TES, TGFBR3, ARHGEF40, ITGA5, PCYOX1, PDE4D, BCAP31, TMEM158, TNFAIP3, NR4A1, PACSIN3, BEX1, SALL1, SDC4, THBS4, RGS16, KDSR, DHDDS, RECQL, PTGS2, PLIN1,
KLRB1, SEC62, C3, RETREG1, ADIPOQ, DNAJC1, SEPTIN10, NDUFA6, ZDHHC4, PCSK1, ADGRE5, PIM1, SLC7A5, AQP3, M6PR, ESR1, APLNR, DNM1L, XIC, RB1, COL9A3, PCK1, RCAN1, MXRA8, ISLR,
DES, PMM2, MOK, MFGE8, DYNLL1, FERMT2, IGF1, MAGT1, MAST4, USP20, EIF5A, TMBIM6, ABCB1, RARRES1, COL6A3, CDH2, ARG2, PLXNA2, CA12, POGLUT2, SPOCK2, CYP51A1, CD9, SOWAHC, ESYT1,
HUWE1, POSTN, NR4A2, PTK7, HOXC10, CST1, ITGB3, PLPP1, NCKAP1L, COX17, PDLIM3, TAGLN, HLA-DMA, GZMB, AKAP12, SAMD4A, RAB20, IFRD2, IDO1, UBA7, FN1, ARL6IP5, PMEPA1, MAGEF1, ATP2A3,
FGF9, NFKBIE, CTH, SPARCL1, TOMM34, MAN2A1, GSTT1, ALCAM, ADCY2, EZR, TBX3, ECHS1, MED21, C1S, IL6ST, KRT17, SPRY4, ABCC4, ENTPD6, KLF6, SLC35D2, GADD45G, PDK4, CD6, ENPP1,
CXCL14, ABLIM1, SERPINA6, CRYM, CCNB1IP1, PHGDH, CD36, EMP3, MGP, PYGB, SEC23B, GPR107, ELF5, CRIP1, ADCY1, ACVR1, ITPKB, FAM107A, MGST3, CCL4, NEAT1, DDIT4, UPP1
